Elf4 KO mouse GSE15324 sample 2838
Mus musculus, Enrichr library Gene Perturbations from GEO

Study: GSE15324
Set type: genes differentially expressed after knockdown, knockout, mutation or overexpression of the named gene
Resource: http://www.ncbi.nlm.nih.gov/geo/

Up-regulated or higher (454):
Cd9 H2-Q7 Cct5 Elovl5 AI790276 Mcur1 Npm1 Lamp1 Atp6v1d Lat Gm3579 H2az1 Mrps16 Pde2a Ms4a4b Setx Cd8b1 Abtb3 1200015M12Rik Rnf38 Uqcc6 Sptssa Rragc Pabpn1 Ciao2b
Gnb2 Trim25 Gramd2b Ndufa6 Fam241a Ago1 Lyz1 Marchf6 Psmb5 Ctdsp2 Atp5f1d Naxd BC094435 Cdk4 Ap1m1 Anapc5 Ifi203 Higd2a Stat4 Uba2 Tpm4 Hnrnpk Park7 Lsp1 Psmb9
H2-Q6 Prex1 Rtn3 Fam234a Sp1 Stmn1 Ifi27l2a Gtf2i Klf2 Slc44a2 Fam168b Pld3 Atf7ip Cct6a Ndufs7 Selenow Ifi27 Ndufb11 Stk10 Use1 Fnta Igh-VJ558 Gimap4 Sbk1 Cdk5rap1
Plac8 Lypd6b Srsf4 1700097N02Rik Slfn2 Igkv6-23 Klra3 Acadm Baiap3 Sema4a Selenop Mcts1 AW112010 Rbbp7 Klhdc3 Sorl1 Trim56 Pigp Ptprcap Prkar1a Tmem131 Trim30a Sgk1 Polr2b Chsy1
Ciao1 Smad4 Cox4i1 Psmb3 Cd6 Gnai3 LOC100048884 Dvl1 Ano6 Cd3e Hint1 Gpx4 Tnfaip8l2 Mndal Rasa3 Nsun2 Psme2 Kdm3a Ccne1 Rheb Plekhg2 LOC100504120 Casp2 Btla Tcp1
Laptm4a Ly6c1 Pcbp1 Ctsd Ptp4a2 Unc50 P4hb Il7r Kpna4 Morf4l1-ps1 Trim59 Rgs10 Wnk1 Stat1 Eif3i Sesn1 Septin9 Degs1 Cyc1 Wipf1 Kbtbd2 Rras2 LOC100504949 Sumo2 Ndufv3
Hmgn1 Rap1b Wdr82 Atp5mc3 Tmem259 Actg1 Psmd3 Arl6ip1 Cd74 Ets1 Tbc1d10c Gbp10 Eif4b S1pr4 Nup153 Sptan1 Atp6v1g1 Tprg1l Clk1 Eif4a2 Bex3 S100a8 Parp9 Tent5a Rabggtb
Vps28 Hpf1 Chordc1 Lactb Luc7l3 Gm5526 Dtx3l Emg1 Commd4 Txn1 Gm11702 Atp11b Tmem71 Ctbp1 AI467606 Tcl1b3 S100a10 Psma5 Fen1 Rbbp4 Hp1bp3 Ccm2 Prdx2 Cd28 Bach2
Paics Lbr Sema4f Nop10 Cst7 Srp9 Hax1 Klhl6 Pik3cd Ctnnb1 Rapgef2 Hopx Lamtor3 Gm8369 Ngp Fam117a GM20253 Sash3 Bank1 Spcs1 Mast3 Ssh2 Ldha 3930401B19Rik Rnf187
Gbp2 Prpf8 Slc12a7 Gzma Zmpste24 Pom121 Ppib Dbp Unkl Fam32a H2-T23 Gabarap F2r Sumo1 G0s2 Ctse Pik3ip1 Hsd17b4 Adat2 Ms4a4c Hmox2 Btg1 Mrfap1 H3f3a Hnrnpa3
Gm9790 Rtcb Snrk Il18r1 Vdac3 Arhgef1 Psenen AI661384 Prkch Serf2 Psmc4 Gpr18 Ly6a Ppic Nek9 Rtp4 Pcna Nsfl1c Ngly1 Dgka H2-Eb1 Klhdc2 Saraf Dhx15 Tent4b
Eif3g Gimap3 Ctdp1 Lef1 Rpl10a B230337E12Rik Arhgef18 Snx17 Flna Supt5 Rps6-ps2 Crlf3 Cops9 Eif3f Gps1 N4bp2 Unc5cl Gvin1 Gramd1a GM19558 Blmh Prpsap1 Cd7 Nrip2 Akap11
Smc4 Hspd1 Ccl5 Gmfg Cacybp Dock2 BC005537 Fam107b Fyb1 Cyb5a Tent5c Tbca Cxcr6 Snip1 Klrd1 Cxcr3 Twf2 Hcst Kpna2 Dnajc9 H2-M3 Calm2 Ttc13 Ptpn22 Tnfrsf25
Llgl1 Grn Tcp11l2 Jak1 Ahcy Jchain Adnp Tnks2 Fam78a Rfx5 Slfn8 Atp1b1 Cd5 Itgae Golga7 Spn Atp1b3 Flot1 Selplg Cbfb Card6 Ddx17 Hdac11 Commd5 Snap47
Rpl36a Dapl1 Tgtp1 Ifi35 Emp3 Oaz1-ps Ywhaq Dnajc15 Ikzf1 Nlrc5 Dynlt1a Frmd8 Dnaja1 Eif3d Usf3 Appl2 Mcl1 Bcl11b Akr1a1 Larp4b Trp53inp1 Atp5f1a Igkv8-30 Cpne1 C78339
Mdh2 Itm2b Epc2 Impdh1 Ypel3 Ndufv1 Gm13430 Acot9 Ifi205 Arhgap9 Supt4b Fth1 Tspan13 Zfp955a Iglc3 Ranbp10 Plaat3 Oat Rnf125 S100a9 Paip2 Cd96 Taldo1 Ybx3 Atp5f1b
Nkg7 Cdc25b Msn Prkcq Prelid1 Aprt Mogs Ptbp1 Mylip Ifngr1 Dmac1 Rnf7 Tfg Ppp1r13b Dap Cdc42se1 Irgm2 Gid8 Pbrm1 Ap2m1 Iglc2 St6gal1 Ifi47 Sell Ptpn6
Nfatc3 Pgk1 Srp68 Xlr4c Emc3 Nptn Rpn1 Pde3b Rpa1 Arid5a Arl4c Kcnn4 Igtp H3f5 H2-T22 Ctsw Rnf145 Rps25 Enc1 Dcaf11 Vdac2 Itm2a Lck Leprotl1 Eomes
Dnajc8 Psme1 Ncf1 Gm11346

Down-regulated or lower (146):
Rps14, Rps8, Rgs1, Gm10269, Pisd-ps1, Rpsa, Samhd1, Hba-a2, Shisa5, Rps2, Ifi209, Rps27rt, Rps19, Nt5c, Abracl, Rpl18a, Ly6e, Myl12b, Acaa1a, Tpt1, Rplp0, Rps7, Rplp1, Klf4, Rpl31-ps17,
Cox5b, Srsf5, Rpl36al, LOC100048552, Rps3a1, Rpl17, Gm10335, Gpx1, Klf6, LOC630855, Eif1, Hbb-b1, Rpl7a, Rpl4, Rpl21, Rps26, Fau, Rps16-ps2, Mettl9, Rps28, Dnajb9, LOC665506, Arhgdib, Rpl19, Rpl28,
Rpl14, Gm4076, Rps12, Sertad1, Akr1b1, Ccnl1, Rpl17-ps10, Uqcc5, Hspa5, Rpl27a, Erdr1x, Snhg6, Hexim1, Ptma, 2410006H16Rik, Phf5a, Rpl38, Fos, Rpl9, Sec61b, Arpc1b, Rpl35a, Ppp4c, Ctss, Rpl13a,
Rpl39-ps1, Tuba1c, Rpl23, Gas5, Gm5805, Zfp36l2, Rplp2, Ero1a, Junb, Rpl18, Rps17, Rps15, Ndufa13, Tkt, Cd48, Chmp4b, Oaz1, Rpl23a, Gm10268, Rps5, Rpl10, Jun, Vim, Rps29, Cfl1,
Ier2, Med18, Dusp2, Ubb-ps, Ifng, Socs3, Zfp36, Ppp1r15a, Zfp622, LOC100044627, Cd69, Rpl37a, Hnrnpa1, H3f3b, Odc1, Rpl41, Lgals1, Lcp1, Tnfaip3, Rpl35, S100a11, Rpl8, E430024C06RIK, Prmt1, Gm13363,
Thy1, Dusp1, Ubc, Gm5643, Rps11, LOC100503055, Nr4a1, Rpl5, LOC381765, Rpl32, Gm3150, Nherf1, Uqcrb, Crip1, Rps6-ps4, Ncf4, Zdhhc14, Pabpc1, Pnrc1, Nfkbia, Rpl26
